Silenced gene: JPH4
Species: Homo sapiens
Database: CM4AI KOLF21J CRISPRi Gene Perturbation Atlas, Harmonizome

Up-regulated genes (259):
ABCA4, ABCC3, ACP7, ACSL1, ACSL6, ADAD2, ADAM10, ADAM18, ADAMTSL2, ADD3, ADH1A, ADIRF, ADRB2, ADRB3, AHSP, AJM1, ALDOA, ALK, AMPD1, ANXA2R, APLF, APOA1, ARSF, ASAH2, ASIC3,
ATF7IP2, ATP2B3, BCL7B, BHLHA9, C1QTNF12, C3, C5AR2, CAGE1, CALHM3, CALHM5, CBFA2T2, CBLIF, CBR3, CCDC33, CCNG2, CCNL2, CD300A, CETP, CFB, CGA, CHRNA6, CIMIP2C, CLDN1, CLDN9, CLEC1A,
CLPSL1, CPLANE2, CPO, CTSS, CTXN2, CX3CR1, CXCR4, CYBB, CYP2J2, DDX4, DIAPH1, DNAAF1, DNAH12, DNAJB13, DRC1, ELF4, EOMES, EPHA5, ERMN, F2R, FAM78A, FAM81B, FCMR, FETUB, FMOD,
FNDC7, FNDC9, FUT6, FXYD4, GALR3, GATA5, GBX1, GC, GDF7, GJC2, GNLY, GOLGA6L4, GPC2, GPD1, GPR135, GREM1, GSTM5, GUCA2A, HAS1, HBQ1, HCK, HHIPL1, HIGD1C, HLA-DRB1, HMX3,
HOXB3, HSD17B2, HSPA1L, IGFBPL1, IL18R1, IMPG2, INSL3, IQCF1, IRX1, IRX2, ISL2, ITGAD, ITGAL, ITGB3, KCNA2, KCNC2, KCNK17, KIF12, KIF19, KLHL17, KNTC1, LAMB4, LCTL, LMNTD2, LMOD3,
LOC124902436, LRG1, LRRC14B, LTB4R2, LYL1, MAEL, MAGEA3, MAMDC4, MANEA, MAOA, MAP1LC3C, MAP3K19, MCM2, MED6, MEDAG, MFSD2B, MICOS10-NBL1, MMP2, MORC1, MRLN, MS4A13, MTARC2, MYT1L, NAT8, NBPF11,
NELL1, NOA1, NOTCH2NLR, NPIPA5, NPIPB8, NT5C1A, NT5DC4, NXPE1, OAF, OCM, ODAD1, OR2AT4, OR2T8, OR52A5, OR56A3, OSR2, OTOP2, OXCT2, OXT, PAPOLB, PAX5, PCDHGA2, PCDHGB1, PCDHGC3, PCSK1,
PENK, PIGZ, PITPNC1, PLBD2, PLET1, PLPP3, PNMA5, POF1B, POLR2C, POU3F3, PPFIA1, PPP1R3A, PRDM1, PRDM16, PRDM4, PSMD4, PTTG1IP, PYHIN1, PYM1, RAD51AP1, RAD9B, RASGRF2, RNF112, RTL5, SCARA5,
SCN10A, SHE, SIGLEC15, SLC12A3, SLC22A9, SLC25A36, SLC39A4, SLX1B, SMCO1, SMPDL3A, SPATA31G1, SPATA9, SPEGNB, SPINK1, SPMIP10, SSC5D, ST6GALNAC1, STMN4, STRA8, SVOP, SYCP2, TAS2R1, TBXT, TEKT5, TGM1,
THEMIS, TIPE2, TJP1, TLDC2, TLR5, TM4SF20, TMEM276-ZFTRAF1, TMEM40, TMEM72, TNFSF13, TNN, TNR, TRO, TRPV6, TSGA10IP, TUBB8, TVP23C, TXLNA, U2AF2, UBA3, UBE2NL, UMOD, UNC45B, VAX2, VPREB3,
VWA5B2, WASHC3, WFDC13, WFDC5, YLPM1, ZNF169, ZNF324, ZNF358, ZNF492
